Organism: Homo sapiens
Source: Harmonizome dataset LINCS L1000 CMAP Signatures of Differentially Expressed Genes for Small Molecules
Set type: small molecule perturbation
Association: gene-small molecule associations by differential expression of gene following small molecule perturbation
Measurement: gene expression by L1000 assay

Increased expression (35):
- 1060P11.3
- APBB2 (amyloid beta precursor protein binding family B member 2)
- BSCL2 (BSCL2 lipid droplet biogenesis associated, seipin)
- CD24 (CD24 molecule)
- CD59 (CD59 molecule (CD59 blood group))
- CORO1A (coronin 1A)
- ERBB4 (erb-b2 receptor tyrosine kinase 4)
- F3 (coagulation factor III, tissue factor)
- GJA1 (gap junction protein alpha 1)
- H2BC5 (H2B clustered histone 5)
- HPGD (15-hydroxyprostaglandin dehydrogenase)
- IGHMBP2 (immunoglobulin mu DNA binding protein 2)
- IGLL1 (immunoglobulin lambda like polypeptide 1)
- JAG1 (jagged canonical Notch ligand 1)
- LTB (lymphotoxin beta)
- MECOM (MDS1 and EVI1 complex locus)
- NPDC1 (neural proliferation, differentiation and control 1)
- NR1H2 (nuclear receptor subfamily 1 group H member 2)
- NR2F6 (nuclear receptor subfamily 2 group F member 6)
- OLFM1 (olfactomedin 1)
- PCDH7 (protocadherin 7)
- PEG10 (paternally expressed 10)
- PHLDA1 (pleckstrin homology like domain family A member 1)
- PON3 (paraoxonase 3)
- RTN3 (reticulon 3)
- SCGB2A1 (secretoglobin family 2A member 1)
- SPARCL1 (SPARC like 1)
- SPON1 (spondin 1)
- SST (somatostatin)
- TCFL5 (transcription factor like 5)
- TFAP2A (transcription factor AP-2 alpha)
- TFPI2 (tissue factor pathway inhibitor 2)
- THBS1 (thrombospondin 1)
- UCHL1 (ubiquitin C-terminal hydrolase L1)
- VPREB3 (V-set pre-B cell surrogate light chain 3)

Decreased expression (53):
CNN3, TM4SF1, NFIB, STXBP2, PHACTR2, CRYAB, HMOX1, FBP1, EIF1AY, SGK1, BEX4, CHPT1, SYNE2, CEP15, RPS4Y1, SLC1A4, TUBB6, RARRES1, SERPINA1, STAR, CSTA, LYN, NTRK2, MEF2C, ADIRF,
MAF, USP6NL, DCN, TMEM87A, SOD2, GPNMB, TMEM176B, MAGEA3, C2CD2, BHLHE41, SERPINA3, PAK1, GATM, HSPA1A, LUM, SORBS2, MAGEA6, DDX3Y, LMO2, GATA3, DLK1, IFI44, ANPEP, DMAC2L, IKZF1,
DYNLT1, KDM5D, GHR

Set: BRD-K19220233_JNK-9L_MCF10A_3_h_0.04_um
